# Gata1 DeltaN mutation mouse GSE2433 sample 979

Organism: Mus musculus
Source: Enrichr library Gene Perturbations from GEO
Set type: genes differentially expressed after knockdown, knockout, mutation or overexpression of the named gene
Resource: http://www.ncbi.nlm.nih.gov/geo/

Up-regulated or higher (228):
Gm5643, Gsr, Rpl37a, Eif4b, Tuba1b, Nrgn, Mki67, Noc4l, Snhg8, Impdh2, Nup107, Hprt1, Rpl36a, Rps26, Tcp1, Pygl, Rpl8, Rps15, Ctsz, Rps7, Rpl12, Rpl35, Rpsa, Rps23, Rps12,
Rps21, H3f5, Tmsb4x, Atf4, Gm10335, Rps27l, Rpl19, Ifi27, Rps4x, Aldoa, Rps2, Rpl7a, Rpl31-ps12, Cytip, Rpl34, Eif4a2, Rpl37rt, Gm11847, Myl12b, Polr1d, Rps27a, Rpl23a, F13a1, Prtn3, Ero1a,
Cd81, Eif4ebp1, Galk1, Igf1r, Rpl36, Kctd12, 2410006H16Rik, Id1, Mrpl24, Rpl9, Egln3, Emilin2, Slc3a2, Rpl32, Rps6-ps2, Fcgr3, Zfas1, Prdx6, Ncf1, Rpl14, Ccnb2, Rplp0, Rpl27, Gm8225, Anp32b,
Rpl17, Npm1, Ap3s1, Mthfd2, Snhg1, Rps8, Cdc34, Pabpc1, Asns, Rbbp7, Fau, Rpl14-ps1, Gapdh, Spi1, Gm16374, Rpl6, Ubald2, 3000002C10Rik, Uba52, Gm6402, Sars1, Ranbp1, Nop10, Mt2, Rpl35a,
Rps17, Eef1b2, Hsp90ab1, Gm10269, LOC100044627, Rps6-ps4, Rpl38, LOC100503055, Slc16a3, Eno1b, Rpl3, Rpl18a, Rpl24, Gas5, Myb, Mif, Gm12508, Lgals3bp, Hmgn2-ps1, Csgalnact2, Rpl4, Gm6756, Rps20, Fbxw22, Rac2,
Bnip3l, Pgam1, Birc5, Gm5805, Rps14, Fcgr2b, Macroh2a1, Snhg6, Pstpip2, Ube2h, C1qbp, Perp, Rpl41, Snrpg, Trib3, Lat, 1200015M12Rik, Rps11, Phgdh, Rpl13a, Glrx5, Rpl7, Rpl5, Pkm, Rpl22,
Myc, Tpi1, Hk2, Alox5ap, Rps18, Rpl27a, Eef2, Hacd4, Rpl10a, Hba-a2, Rpl18, Naca, Phlda3, Rack1, Rps3a1, Rps18-ps6, Paics, Gm12191, Rps10, Lbr, Gpi1, Cap1, Gm10709, Eef1a1, Rps27rt,
Rpl11, Rps16-ps2, Nup62, Rpl13, Alox5, Gm16409, E430024C06RIK, Gypa, Psat1, Pgk1, Bnip3, 3930401B19Rik, Hmga1b, Gata2, Ndufv3, Rplp1, Rpl26, Bsg, Rpl10, LOC630855, Hpse, Rplp2, Rpl28, Fam162a, Hspd1,
Selenbp1, Rpl17-ps10, Ints6l, Rps5, Banf1, Mt1, Cct2, Pebp1, Eif3f, Rps9, Nars1, Nedd4, Rpl23, Rps28, Copz1, Cdk1, LOC100504949, Adgrg1, Cebpb, Rpl15, Cox7a2l, Itgal, Slc2a3, Gm10268, Cks2,
Ruvbl2, Cks1b, Cdkn1a

Down-regulated or lower (372):
F2rl3, Irag1, Sec14l2, Nucb1, Ptpn12, Vav3, Ppif, Atf3, Ppib, Ptgs1, Tmem9b, Gm6788, Klf6, Lgals1, Clic4, Aftph, Rida, Rnf11, Hexa, Ndufa3, Tmem14c, Cd5l, Lpl, Emd, Sqle,
Tgfb1, H1f2, Angpt1, Usp18, Edem1, Actn1, Ppfia1, Tec, B2m, Smdt1, Srxn1, Tuba8, Kcnk6, Mrtfa, Hsp90b1, Gpnmb, Gabarap, Serinc3, Cited2, Max, Nptn, Tpm3, Dynll1, Cyb5a, Gm5526,
Hspa5, Alox12, Bud31, Lcp2, Tubb2a, Gnaz, Snx3, Pdcl3, Gm4076, Myl9, P2ry1, Mid1ip1, Gramd1c, Prkar2b, Tpm1, H2bc4, Tpst2, Slc22a23, Pde5a, Stt3b, Prr13, Mapk6, Samd14, Dstn, Gadd45g,
Csf2rb2, Pttg1ip, Tal1, Calr, Atp8a1, Mmrn1, Apoe, Ube2o, Npy, Phlda1, 2610528J11Rik, Inpp5a, Itgb3, GM3601, Gypc, Slamf1, Rhob, Unc119, Tgfb1i1, Zwint, Zfpm1, Fabp5, Tmem208, Atp1b3, Csrp1,
Tspan14, Dok2, Tuba1a, Acat2, F5, Ctsd, Vwf, Cnn2, Dnajb4, Prkca, Mapkapk3, Ctla2a, Gstt1, Vcp, Gp1bb, Tfrc, Tceal8, H3f3b, Tbxas1, Map2k3, Twf2, Igtp, Insig1, Vim, Selp,
Cmas, Ckb, Rbfa, Ppp1ca, Psen2, Ehd3, Inka1, Treml1, Actr3, Ctbp1, Tubb1, Psap, Ackr1, P2rx1, Lgmn, Itga6, Ap2m1, Plekho2, Odc1, Ctsl, Dusp4, Rexo2, Cavin2, Rnh1, Dusp1,
1110059G02Rik, Actg1, Myl12a, Gsto1, Afp, Atp6v0c, Srgn, Prdx3, Serpine2, Ubash3b, Epor, Pdlim7, Coro1a, Cotl1, Stx11, Hps4, Mkrn1, Apold1, AI447881, Eif1, Tuba1c, Lyz1, Arpc4, Nfkbia, Scarb1,
Plek, Cndp2, Tbcb, Ambp, H2bc22, Gvin1, Hectd4, BC094435, Slc44a2, Flna, Zdhhc9, Gp9, Galnt2, Timp3, Nsf, Ftl1, Prrt4, Abracl, Dhcr24, Ppbp, Thbs1, Arpc5, Fkbp1a, Fhod1, Itga2b,
Hmgcs1, Gm12481, Tuba4a, Gclm, Cnst, Adcy6, Endod1, Hectd1, Zyx, Trf, Mylk, S100a10, Grn, Selenop, Fxyd5, F2r, Myl6, Gp5, Ctla2b, Ehd4, Lgals3, Septin9, Ano6, Jarid2, Slc24a3,
Idi1, Lims1, Man1a, Spp1, Was, Esam, Atp6v0e, Slc35b1, Dusp3, Camk1, Snap23, Ciao2a, Hk1, Atp6ap2, Fcer1g, Fermt3, Pf4, Isg20, Rap1a, Rragc, Dmac1, Fasn, Spcs3, Krt8, Gas2l1,
Sqstm1, Dnajb11, Nckap1, Rnasek, Hbb-b1, Inafm2, Chst12, Zfp36, BC031181, S100a6, Fos, Acadm, Clec1b, Ywhab, Sh3bgrl3, M6pr, Hbb-y, Arhgdia, Lmna, Gp1ba, Wdr1, Abhd16a, Mpp1, Mpeg1, Rac1,
Psmd8, Jpt1, Creg1, Atp5pb, Serf2, Tmsb10, Col18a1, Rasa3, Lgalsl, Nr4a1, Ifi47, Scamp2, Cd59a, Ilk, Prkab1, Pfn1, Nlk, S100a11, Manf, Pls1, Ostm1, Ctss, Ccnjl, C1qc, Basp1,
Rasgrp2, Nomo1, Tacc1, Ppp1r18, Lamp1, Tpm4, Ywhah, Alb, Rgs10, Sat1, C3ar1, Mtmr14, Prdx1, Vcl, H19, Saraf, Ppic, Parvb, Rab27b, Gucy1b1, Tmbim6, Asah1, Capns1, Fth1, Hacd1,
Ywhaz, Oat, Rnf19b, Cald1, Ccnd2, Me1, Slain2, Ufsp1, Tes, Serinc1, Tubb3, Mef2c, Smim3, Atosb, Ctsb, Lyz2, Ttr, Msrb1, Lmo2, Cd9, Sh2b3, Slc6a4, Lgals9, Tram1, Cfl1,
Pros1, Nrros, Klf2, Pxdc1, Actn4, Anxa5, Kcnj5, Ebp, Fyb1, Acsl5, Cd151, Rbpms2, Slc14a1, Yif1b, Lamp2, Krt18, Capn2, Tmem40, Serpina1b, Irs2, Ipo11, Gng11

Study: GSE2433
